Organism: Mus musculus
Source: Enrichr library HDSigDB Mouse 2021
Set type: gene signatures collected for Huntington's disease research
Resource: https://www.hdinhd.org/

Genes (1096):
Abi1, Ablim3, Abr, Abtb2, Acaca, Acadsb, Acbd5, Ache, Acly, Acot7, Actn1, Acyp2, Adamts10, Adamts17, Adap1, Adarb2, Adcy2, Adcy8, Adcy9, Adgrb3, Adgrl3, Aftph, Agap1, Ajap1, Akap10,
Akt3, Alcam, Alk, Ambra1, Amer2, Ammecr1, Amn1, Amph, Ankfy1, Ankhd1, Ankrd24, Ankrd44, Ankrd6, Anks1b, Ano4, Apba1, Apc, Apex2, Araf, Arhgap10, Arhgap12, Arhgap20, Arhgap26, Arhgap35, Arhgef10l,
Arhgef12, Arid5b, Arl13b, Arnt, Arpp19, Arpp21, Arx, Ash1l, Asic1, Asic2, Aste1, Astn2, Asxl3, Atad2b, Atcay, Atf7ip, Atg10, Atp13a3, Atp1a1, Atp1b1, Atp1b3, Atp2c1, Atp6ap1, Atp6v0b, Atp6v1b2,
Atp6v1h, Atp8a1, Atp8a2, Atrn, Atxn1, Atxn2, Atxn3, B3galt1, B3gnt2, Bace1, Basp1, Bbs7, Bbx, Bcar3, Bcl9, Bdh1, Bdp1, Bicd1, Birc6, Blzf1, Braf, Brd4, Brinp1, Brinp2, Brinp3,
Brwd1, Bsn, Btaf1, Btbd3, Btbd9, Btrc, C2cd5, Cabp1, Cacna1a, Cacna1c, Cacna1d, Cacna2d1, Cacna2d2, Cacna2d3, Cacnb2, Cacnb3, Cacnb4, Cacng2, Cacng7, Cadm1, Cadm2, Cadm3, Cadps2, Calb1, Caln1,
Camk2d, Camsap2, Camta1, Caprin1, Carmil1, Casc3, Cbl, Cblb, Ccdc136, Ccdc85a, Ccdc88a, Cdc73, Cdh12, Cdh13, Cdh18, Cdh6, Cdh8, Cdh9, Cdk14, Cdk8, Cdkal1, Cdkl5, Cds2, Cdyl2, Celf2,
Celf4, Cep112, Cert1, Cfap54, Chat, Chd3, Chd4, Chd8, Chl1, Chn2, Chpt1, Chrm2, Chuk, Ckb, Clasp2, Clcn5, Clip1, Clip4, Clstn2, Clvs1, Cnnm1, Cnot10, Cnot2, Cntn1, Cntn3,
Cntn4, Cntn5, Cntn6, Cntnap2, Cntnap3, Cntnap4, Cog3, Cog4, Cog6, Coro1c, Coro2a, Cox7b, Cpe, Cplx2, Cpne4, Cpne5, Cpq, Cpsf6, Cr1l, Cradd, Crebbp, Crim1, Crtc3, Csde1, Csmd1,
Csmd2, Csmd3, Csnk2a1, Csnk2a2, Csrnp3, Cstf3, Ctif, Ctnna1, Ctnna2, Ctnnbl1, Cttnbp2, Cul5, Cxcl14, Cxxc5, Cyrib, Dab1, Dab2ip, Dag1, Dcaf6, Dcc, Dclk1, Dcp1a, Dctn2, Ddah1, Ddhd2,
Ddi2, Ddx17, Dennd1a, Dennd5b, Depdc5, Dgkb, Dgki, Dip2c, Dlat, Dlg1, Dlg2, Dlg4, Dlg5, Dlgap3, Dlst, Dmxl2, Dnajb4, Dnajb6, Dnajc1, Dnajc10, Dnajc6, Dner, Dnm3, Dnmt3a, Dock10,
Dok6, Dpf3, Dpp10, Drd2, Drg1, Dscam, Dtnb, Dtnbp1, Dync1i1, Dyrk1a, Ebf4, Eda, Efna5, Efr3b, Ehbp1, Ehmt1, Eid1, Elavl2, Elavl3, Elf2, Elovl5, Elp4, Eml1, Eml2, Epha4,
Epha5, Epha6, Epha7, Epo, Eps15l1, Erbb4, Erc2, Ercc6, Erlec1, Erlin1, Esco1, Esrrg, Evi5, Evl, Exoc6b, Ext1, Faah, Faim2, Fam135a, Fam13a, Fam13b, Fam171a1, Fam184a, Fam193a, Fam20b,
Fat3, Fbxl20, Fbxo11, Fbxo25, Fcho2, Fchsd2, Fdft1, Fer, Fez1, Fgf13, Fgf14, Fgfr1, Fgfr2, Fhit, Fign, Flnb, Flot1, Fmnl2, Fnip1, Foxn3, Fras1, Frmd5, Frmpd4, Fryl, Fubp3,
Fus, Gab2, Gabra2, Gabra4, Gabrb1, Gabrb2, Galnt10, Galnt13, Galnt16, Galnt17, Galnt18, Galnt7, Galntl6, Gan, Ganc, Gas2, Gclm, Gdnf, Ggact, Ggnbp2, Ggt7, Gigyf2, Glce, Gle1, Glg1,
Gm773, Gmpr, Gnao1, Gnaz, Gnb5, Gng2, Gng3, Gon4l, Gpatch8, Gpc6, Gpcpd1, Gpm6a, Gpm6b, Gpr158, Gpr45, Gpr83, Gprasp1, Gprin3, Gps2, Gpt2, Grb10, Greb1l, Gria3, Grid1, Grik1,
Grik2, Grin2b, Grin3a, Grip1, Grk5, Grm5, Grm7, Gsg1l, Gtf2f2, Gtf2i, Guf1, Gulp1, Gxylt1, Hacd1, Hace1, Hcn1, Hcrtr2, Hdac4, Hdac8, Hdac9, Hectd2, Helz, Herc3, Hip1r, Hivep2,
Hivep3, Hmgcll1, Hmgcr, Hmgcs1, Hmgn3, Hmox2, Hnrnpm, Hnrnpu, Homer1, Homer2, Hook2, Hs3st4, Hs3st5, Hs6st3, Hspa14, Hspa8, Huwe1, Igf1r, Igf2bp3, Il1rapl1, Ilf2, Inpp4b, Inpp5a, Inpp5k, Ipo8,
Iqsec1, Iqsec2, Iqsec3, Irf2, Isl1, Ist1, Itfg2, Itgbl1, Ivns1abp, Izumo4, Jak1, Jak2, Jakmip1, Kansl3, Kat2b, Katnip, Kcmf1, Kcnb2, Kcnc2, Kcnh7, Kcnh8, Kcnip4, Kcnj12, Kcnj3, Kcnk10,
Kcnq3, Kcnq5, Kcnt2, Kctd16, Kctd6, Kctd8, Kdm1a, Kdm6b, Khdrbs1, Kif13b, Kif21a, Klc1, Klf12, Klhl13, Klhl29, Klhl4, Krt222, L3mbtl3, Lancl1, Large1, Larp1b, Las1l, Lcor, Lcorl, Ldlr,
Ldlrad3, Ldlrad4, Leng8, Lgals8, Lhfpl3, Limch1, Limk2, Lin52, Lin7a, Lingo2, Lix1, Lnpep, Lpp, Lrfn5, Lrig2, Lrmda, Lrp1b, Lrp8, Lrrc1, Lrrc3b, Lrrc4c, Lrrc7, Lrrc75a, Lrrc8c, Lrrfip1,
Lrrtm1, Lrrtm3, Lrrtm4, Lrtm1, Lsamp, Luc7l2, Luzp2, Lyn, Lysmd4, Macrod2, Mageb18, Magi2, Magi3, Maml2, Man1c1, Manba, Map1a, Map1b, Map4k3, Map6, Mapk1, Mapk10, Mapk4, Mapk8, Mapk8ip1,
Mapkbp1, Mark2, Mark3, Mast2, Matn2, Matr3, Mbd5, Mccc2, Mcf2l, Mctp1, Mdga1, Mdk, Mdm4, Mecr, Med13, Med13l, Mef2a, Mef2d, Megf10, Memo1, Mgat4c, Mgat5, Mgat5b, Mical2, Micu3,
Mid1, Mitf, Mlf2, Mllt10, Mllt3, Mme, Mmp16, Mnat1, Morn1, Mpc1, Mpped2, Mrpl3, Mrps9, Msi2, Msmo1, mt-Atp6, mt-Co2, mt-Nd4, Mta3, Mtcl1, Mthfs, Mtm1, Mtmr9, Mttp, Mtus2,
Mtx2, Mycbp2, Myo16, Myrip, Myt1l, N4bp2l2, Naaladl2, Napg, Nars2, Nav1, Nav3, Nbea, Ncald, Ncam1, Ncam2, Ncoa1, Ncoa2, Ncor1, Ncs1, Ndrg3, Ndst3, Nebl, Nedd4l, Negr1, Nek1,
Nek11, Nell1, Nf1, Nf2, Nfasc, Nfat5, Nfkb1, Nin, Nkain2, Nktr, Nlgn1, Nmnat2, Nol4, Nol4l, Nos1ap, Nova1, Npas2, Nptn, Nr1d2, Nr3c2, Nr6a1, Nrbp2, Nrcam, Nrep, Nrf1,
Nrg1, Nrg2, Nrg3, Nrg4, Nrgn, Nrxn1, Nrxn3, Ntmt1, Ntn1, Ntrk2, Ntrk3, Nub1, Nudt5, Nup93, Nxn, Nxph1, Nyap2, Ogfrl1, Ogt, Olfm2, Olfm3, Onecut2, Opcml, Oprd1, Oprm1,
Orc2, Osbpl10, Osbpl11, Osbpl6, Osbpl9, Oxr1, Pacs2, Pafah1b1, Pag1, Pak5, Pam, Pard3, Pard6g, Parp8, Pbx3, Pcbp3, Pcca, Pcdh15, Pcdh9, Pclo, Pcmtd1, Pcp4, Pcsk2, Pde1a, Pde3a,
Pde4b, Pde9a, Pdhb, Pdlim5, Pdlim7, Pdpr, Pds5a, Pdss2, Pdzrn4, Peli1, Penk, Pepd, Pfkp, Pgap1, Phc2, Phf14, Phf20l1, Phf21a, Phf24, Phip, Phlpp2, Pianp, Pid1, Pigk, Pign,
Pik3c2a, Pik3ca, Pik3ip1, Pip4k2a, Pitpna, Pitpnm2, Pja2, Pla2g3, Plcb1, Plcb4, Plekha6, Plekhm2, Plpp4, Plxna2, Plxna4, Pmepa1, Pnpla3, Pnpt1, Poc5, Pogz, Polr3h, Pop5, Popdc1, Pou6f2, Ppard,
Ppfia2, Ppm1a, Ppm1e, Ppm1h, Ppm1l, Ppp1r12b, Ppp1r9a, Ppp2r2b, Ppp3ca, Ppp3cb, Ppp4r1, Ppp4r3a, Ppp4r3b, Ppp4r4, Ppp6c, Prima1, Prkca, Prkcb, Prkd1, Prmt2, Prpf18, Prr16, Prrc2b, Psen1, Psmc6,
Psmd4, Psme4, Pstk, Ptchd4, Ptk2, Ptms, Ptn, Ptpa, Ptpdc1, Ptpn11, Ptpn4, Ptpn9, Ptprd, Ptprf, Ptprm, Ptpro, Ptprs, Ptprt, Ptprz1, Pum2, Qtman, Rab10, Rab28, Rab3b, Rab3c,
Rabep1, Radil, Ralgapa1, Ralgapb, Ralgps1, Ralgps2, Ralyl, Rapgef2, Rapgef6, Raph1, Rasa1, Rasa3, Rasd2, Rasgef1b, Rasgrf1, Rb1, Rbfox3, Rbm10, Rbm25, Rbm26, Rbm28, Rbm33, Rbm39, Rbm5, Rbms3,
Rcan2, Rcor1, Reep1, Reps2, Rev3l, Rgs11, Rgs12, Rgs20, Rgs6, Rgs7, Rgs7bp, Rictor, Rimbp2, Rims1, Riok2, Rit2, Rnf150, Rnf157, Rnf38, Robo2, Rora, Rpgrip1l, Rph3a, Rps6ka5, Rsf1,
Rsrc1, Rsrp1, Rtn3, Rtn4, Rundc3b, Runx1t1, Ryr3, Samd12, Sap130, Sav1, Sbf2, Scaper, Scn1a, Scn9a, Scrn1, Sdccag8, Sdk1, Sema6a, Serpine2, Sertad2, Sestd1, Setd2, Setd7, Sez6, Sez6l,
Sf3b1, Sf3b3, Sfmbt2, Sgcd, Sgce, Sgk1, Sgtb, Sh3bgrl2, Sh3d19, Sh3gl2, Sh3glb2, Sh3pxd2a, Sh3rf1, Shc3, Shisa4, Sik3, Slc12a5, Slc16a7, Slc1a2, Slc22a14, Slc24a3, Slc24a5, Slc25a1, Slc25a27, Slc2a13,
Slc30a9, Slc35f1, Slc38a1, Slc38a2, Slc41a2, Slc50a1, Slc6a15, Slc6a6, Slc7a14, Slc8a1, Slco3a1, Slit1, Slit3, Slk, Smad7, Smarca1, Smarca2, Smarcc1, Smarcd3, Smurf2, Snap91, Snca, Snrnp48, Snrpn, Snta1,
Sntb1, Sntg1, Sntg2, Socs2, Socs6, Son, Sorcs3, Spag5, Spag9, Spata2, Specc1, Specc1l, Speg, Sphkap, Spock3, Spred2, Sptb, Sptbn4, Sptlc1, Srcin1, Srebf2, Srgap1, Srgap2, Srgap3, Srpk2,
Srrm4, Srsf1, Srsf11, Srsf2, Srsf5, Ssbp4, Ssh2, St6gal2, St6galnac3, Stag1, Stag2, Stard9, Stat5b, Stk3, Stox2, Strn3, Stxbp4, Sulf2, Sv2c, Sycp2, Syn3, Syndig1, Syne1, Syt1, Syt14,
Syt4, Syt7, Tacc1, Tacr1, Tacr3, Taf15, Tanc1, Tanc2, Tango2, Taok3, Tatdn1, Tbc1d4, Tbc1d9b, Tbck, Tbl1xr1, Tcf4, Tecpr2, Tecr, Tef, Tenm1, Tenm2, Tenm3, Tenm4, Terf2, Tex2,
Thap3, Thoc2l, Thoc7, Thra, Thsd4, Thsd7a, Thsd7b, Tia1, Timm9, Timp2, Timp3, Tle4, Tmcc1, Tmem108, Tmem117, Tmem131, Tmem131l, Tmem132b, Tmem132e, Tmem169, Tmem175, Tmem178b, Tmem191, Tmem200a, Tmem243,
Tmem65, Tmtc1, Tmtc2, Tmx3, Tnfrsf21, Tnik, Tnpo1, Tomm40, Top2b, Tra2a, Tra2b, Traf6, Trafd1, Trappc9, Trim2, Trim28, Trim37, Trip12, Trip4, Trmt1l, Trpc3, Trpc4, Trpc6, Trpm3, Trps1,
Tshr, Tshz2, Tshz3, Tspan13, Tspan5, Tspan7, Ttc1, Ttc14, Ttr, Tulp3, U2surp, Ube2e1, Ube3a, Ubr1, Ubr2, Ugp2, Unc13b, Unc13c, Unc5c, Unc79, Upp2, Usf3, Usp29, Usp48, Ust,
Utp14a, Utrn, Uxs1, Vamp4, Vcl, Vps13a, Vps13b, Vps13d, Vps29, Vstm2l, Vti1a, Vwa5b2, Vwc2l, Wdr12, Wdr17, Wdr26, Wdr45b, Wdr7, Wdr89, Whamm, Wnk1, Wscd2, Wwox, Wwp1, Xpo1,
Ywhae, Zc3h7b, Zeb1, Zfand3, Zfand6, Zfhx2, Zfhx3, Zfhx4, Zfp1, Zfp957, Zfpm2, Zfr, Zfyve28, Zfyve9, Zhx3, Zkscan1, Zmat4, Zmiz1, Zmym4, Zmynd8, Zwint

Gene list: Genes Changed In Chat-expressing Interneurons Of R6/2 Vs WT PMID32681824
Study: PMID:32681824
